Silenced gene: UROS
Species: Homo sapiens
Database: CM4AI KOLF21J CRISPRi Gene Perturbation Atlas, Harmonizome

Up-regulated genes (235):
CPHXL SLC26A7 HEATR5B ANKRD2 ALPK2 CYP4A11 FTSJ3 APOL1 H2AC11 TRHR TDRKH IRX5 NUDT18 ANO3 BAIAP3 KRT80 TIMM17B FADS6 CEACAM21 RNASE1 RAD23A CIST1 ZNF189 GRIK4 IFITM2
PHF20L1 RSPH6A ALS2 NLRP7 PVRIG CRYGA KCNE1 RIN1 SIRPG SKP2 TMEM60 HS6ST3 TMC4 ARHGAP15 NXPE4 GOLGA8K MAGED4 SCRT2 TAT DNAH10 CHST5 IRF3 TOPAZ1 GAK COMP
DICER1 ACAP2 DDX43 GJB1 GDA SGIP1 DEFB124 SLC6A3 CLDN24 MORN5 EPHX3 CXCR2 HDX GLS CACNG1 SEPTIN12 ITK GALR2 PDSS2 TMIGD3 SYNJ1 IQCN ROPN1B DEFB134 RIIAD1
DNAH5 BTAF1 DLL1 EMP1 NUTM2A LY6S EBF2 POF1B SLC4A1 MON2 SLC2A5 RAB40A PDZD2 LURAP1L OTOP2 SLC16A8 OVOL3 HCRTR2 KLHL31 ZNF579 GUCY2D WNT9A NR1H4 EIF3C C2orf72
THBD GPR21 EFCAB12 CHRNB3 WFDC1 UBP1 MOGAT3 RASA4 VN1R1 FBXL14 CYP4F12 NTM KLRF2 EPO HIGD2A SEL1L OLIG1 CRYBB2 SLC6A13 GOLGA6L7 CCL5 CD79A OR52E5 MAMDC4 DNAH12
CLDN9 AGBL2 LRRC46 MAP2 SMIM10 SLC26A1 ING3 STX1B TEX53 KCNK3 LY6G6C TUBA4B ADAMTS10 CENPH CHST1 CATIP FUT3 GABRA4 MYMK ITGAM RGCC SLC6A15 SLC25A34 PLGLB2 GBX2
LRG1 RIMS3 SLX1A RAD51AP2 DHX37 CABP4 CELA3B HK2 PGM5 CCDC83 VAV1 NPAP1 SPINK9 BMP8B GRID2 CTAGE15 OIT3 FNDC9 SOST ANGPTL3 IL12RB1 OR2B6 PRRT1B BRINP2 LRRC8D
ASB9 FPR2 BSPH1 GLIPR1L2 EGR2 CHRNA6 GRSF1 EPPIN DNAI2 IDO2 ANO5 SNAP91 GPR26 PHOSPHO1 SPDYC IGLL1 LY6G6D CLEC18C AKAP14 NECTIN4 SP6 ZNF841 TMX4 APBA2 VSTM5
SNTB2 TAS1R1 B4GALNT2 PRKACA PDE4D MRPL30 KCNMB1 DRD2 AANAT ADAM7 PTGS2 FGF22 CXCL2 SLC22A14 ATP13A5 OXGR1 TNFSF4 ATOH7 PTGDR2 PPIAL4H LRRIQ4 RUNX3 SCN7A CD177 LCN12
KLHL1 ADAM29 GNPDA2 SLC6A17 LRATD2 FAM153A EQTN LAMB3 KCTD1 GPR183
